Organism: Homo sapiens
Source: Enrichr library LINCS L1000 Chem Pert
Set type: genes differentially expressed after treatment with a drug or compound
Resource: https://clue.io/

Up-regulated or higher (33):
ADCY9 CCDC25 CDC14B STAT5B AP3S2 SQOR PCM1 PSME2 CD33 HLA-DOA OXCT1 ANKRD27 DAXX ZNF586 CCZ1 CCT8L2 MAPKAPK2 ARMH3 WASF3 TFDP1 ASB1 CHIC2 DIAPH1 C2CD2 ATP5MJ
CCL18 COG7 LYRM1 HLA-DRA APMAP ATP6V0E2 DEGS1 CLDN9

Down-regulated or lower (15):
BAG3, SOX11, ARHGAP35, NR0B1, NPHP4, NR0B2, DOCK9, ATP6V0C, IL16, ASPH, XRCC4, IGFBP2, WNT7A, ITGA6, ITGA5

Set: CPC008 VCAP 24H-vu0365114-2-10.0
